LJP006 BT20 24H-AT-7519-0.12
Homo sapiens, Enrichr library LINCS L1000 Chem Pert

Set type: genes differentially expressed after treatment with a drug or compound
Resource: https://clue.io/

Up-regulated or higher (71):
ACKR1, AKR1C1, AKR1C2, AKR1C3, ALDH1A2, ARPP19, ASNS, BCL2A1, CCL20, CHI3L1, CHST15, CPE, CSTA, CXCL1, CXCL8, CYP1A1, CYP1B1, DEFB1, DNTTIP2, DPP4, DUSP6, EFNB2, ENO2, EPCAM, FASTKD5,
FOLR1, FOSL1, GPX3, GRB14, H2BC12, HSPA12A, HSPA6, IGFBP1, IL6R, KLK6, KRT6A, LGALS8, LIF, LRP8, LSM5, LTF, MMP7, NFIL3, NIBAN1, NKX3-1, NMU, PDHX, PI3, PRNP, PRRC2C,
PSAT1, RGS2, SCRG1, SCUBE2, SERPINE2, SFN, SLC1A4, SLC35F2, SLC7A11, SON, SPAG4, STC2, STK17A, TFPI, TM4SF1, TMEM100, TMEM45A, TSPAN7, UGT2B28, USP7, WT1

Down-regulated or lower (48):
ATP5MC2, AUTS2, BTG2, C6orf62, CALR, CAMK2N1, CAST, CPD, CSRP1, DKK3, F3, FNBP1L, GATA3, ID1, ID3, IFI27, IGFBP5, KRT18, LMO3, LRRC17, LXN, MAP7, MID1, MPST, MYL6B,
MYOF, NEBL, NET1, NNMT, NR2F6, PAFAH1B1, PAWR, PEG10, PGLS, PNMA2, PSCA, PXDN, RFXANK, SERPINE1, SFRP1, TAX1BP3, TMEM50A, TP53I3, TPM1, TPM4, TRIM22, TUBB2A, UNC13B
